Gene set: FAM120B
Organism: Homo sapiens
Source: Harmonizome dataset CM4AI KOLF21J CRISPRi Gene Perturbation Atlas
Set type: gene perturbation
Association: gene-gene perturbation associations by differential expression of gene A following perturbation of gene B
Measurement: gene expression by RNA-seq
family with sequence similarity 120B.  (NCBI Entrez Gene Database, 84498)

Increased expression (207):
UROC1, CD96, HTR6, NR1H4, MS4A4A, OR52H1, HEATR3, CD14, NDST4, TM4SF1, CD6, FOLR1, CATSPER3, AMHR2, AXDND1, PCDHB11, GGT6, ARFGAP3, P2RY6, NDRG1, GJA3, GSX2, GJB1, TNS4, SLC46A2,
WNT8B, OXT, IL2RG, TAS2R13, SPACA5, ITIH2, PRR29, TDRD6, BSX, KCNJ9, OLIG3, RSPO3, SLC30A4, SSTR5, GYPB, SPRR1B, PTGFR, LY6G6F, NMUR2, CACNA1S, COXFA4L3, MSANTD5, PLAAT4, GUCY1A1, H2BC1,
GBP3, CLDN16, SPI1, DNAAF1, SPRR2F, SPDYE9, SPEM2, OR9H1, SPATA31H1, EXOC1L, WASL-DT, CIMAP1D, H4C15, H3-7, ACP4, GARIN5B, FMOD, PKD2L1, COX8C, LRRC71, LRRC70, FRK, SAMD11, C9, KLRF1,
SLC9A3, APOBEC1, ROPN1, SOAT2, CEACAM8, ABCC11, IQCF1, ZSCAN30, KL, MLANA, MROH5, CCDC42, DLK2, PGC, RTP3, ZP2, OR9A4, CPSF4L, C2orf66, C11orf16, TRIM50, CGB7, PCDHGA2, FOXE3, SPATA31A1,
AQP6, C11orf96, TIGIT, TFAP2A, TMEM132D, TMEM132E, CEBPE, POF1B, HSD17B13, UBQLNL, EVPLL, COL17A1, IP6K3, LYZ, CTSF, NYX, OR13G1, RIN2, WNT2, SFTA2, SIGLEC16, TPPP3, ABCB1, HOPX, EDN3,
FBXO40, FBXO47, FAM135B, ASTL, SIRPD, CHRNA6, TTC24, SCN3A, RBP4, NLRP9, TAS2R43, SLX1A, TMEM88, RNF224, APOL1, GPR179, ISX, MEIG1, DDX53, ITPKA, PRSS54, KCNH3, ABCA6, TMPRSS13, PSORS1C1,
TDO2, SMCO1, SMCO3, SDSL, KCNN3, IZUMO1, RRH, PNPLA6, OLFM3, RPL36AL, EIF4E3, ARRDC1, PATE2, LGI2, ZNF91, NDUFA12, IRF6, DDR1, KHDC4, CTNNA3, DLEC1, SPIRE2, IDI1, GSDMB, AFG3L2,
CKAP2L, PRPH2, PTGS1, ADGRG1, EXOC3L1, PLVAP, RALBP1, GRM4, GOLGA8K, BRINP3, RASL11B, TNC, ZNF451, HNRNPA2B1, WASHC2C, NUCLEOLIN, MIER1, TARS2, CENPO, PHF3, SOAT1, INCENP, NBPF14, TUBG2, ZBED8,
SOD2, INTU, RSPRY1, MON1B, PPM1B, NCEH1, FBLN2

Decreased expression (91):
SCARF1, SLC67A1, FSTL3, C12orf76, TUSC2, ACSM3, ZNF804A, PLA2G10, C4orf33, BMI1, PMP22, TTC29, C19orf18, RAB35, RUNX3, SMIM43, LRRC8C-DT, FXYD2, SFXN3, EVPL, MYL5, OVCH1, OTOF, BDKRB2, LILRB3,
C10orf67, PRDM7, ABCC9, SULT2A1, BEAN1, FAIM2, STAB1, KPNA7, IL21R, MYZAP, TCF21, CASQ1, MT1M, CMPK2, OAZ3, EHD4, RPL7L1, ACTG2, DRC3, CD320, LMOD1, C1orf53, ADRA1A, RTEL1, ZNF230,
RANBP9, AP4M1, MRPL22, PARP16, LRCH3, LDLRAD4, TNFSF9, GALNT9, CHST1, AKAP13, WNT5A, PLEKHA2, PDGFB, E4F1, EFNB1, INTS7, CWF19L1, ZNF843, IGSF6, DISP2, FAM120B, RBM43, PITPNC1, DYNLT2, PRSS12,
CYB561D1, F2R, RNF31, CETN3, SLC25A53, ELK3, BRD2, YBX3, GLMP, SLC4A2, CA4, INSYN2A, SHISAL2A, RBSN, SNAP23, MPZ
